Organism: Homo sapiens
Source: Harmonizome dataset CMAP Signatures of Differentially Expressed Genes for Small Molecules
Set type: small molecule perturbation
Association: gene-small molecule associations by differential expression of gene following small molecule perturbation
Measurement: gene expression by microarray

Increased expression (98):
ABCG4, ADD2, ADGB, ADGRD2, AGFG1, ALDH3B1, ALOX5, ANGPTL2, APOBEC3C, ARID3B, ASGR2, BCL2L10, C11orf16, CACNA1I, CAMKV, CASP10, CCL23, CD24, CD3D, CDC42, CEP164, CNOT3, CREM, CTSF, CYP2A13,
CYRIB, DMWD, DNMBP, DST, EFNA3, EPS8L3, ETV7, EXOC6B, F12, FAS, FEZ2, FOXO4, FZD6, FZR1, GAB1, GCH1, GPX2, HDAC7, HTR4, IFIT1, IL12RB2, INPP5K, KCNIP1, KCNJ5, KCNN1,
KDM7A, KHSRP, KIF1C, LAMA1, LY6G6C, MDM2, MFNG, MRTFB, NEBL, NPHS1, NR4A1, OLFM1, OR10H3, OR1D2, PAIP2B, PARP12, PHC1, PHF7, PHLDB1, PI4K2A, PLCG1, PLD2, PRKAR2A, PTCRA, RAB3GAP2,
SCAMP5, SEMA4G, SLC68A1, SLIT2, SNX13, SPRR1B, SPSB3, SS18, STC1, STRN, STS, SULT2B1, TBKBP1, TGFBR3, THBS3, TNFRSF12A, TPTE, TRIM23, TSC22D4, TUBA8, USB1, ZBTB25, ZNF365

Decreased expression (98):
ABHD18, ANKFY1, APBB3, APOL6, APOLD1, ATAD5, BAHD1, CBX4, CCDC71, CCDC85C, CCZ1B, CD82, CFAP44, CHMP6, CIDEC, CLCN6, CNNM1, COLEC10, CPNE7, CPTP, CRADD, CST3, CXCL2, DDX60, EML4,
FAM114A1, FAM163A, FAM184A, FGL1, FUT8, GPHN, GPR27, GRAMD4, GSTCD, GSTZ1, HOPX, IL1RAPL2, IP6K1, IPO8, KLF13, KLK5, LAX1, LOC100127972, LRP2, LRP5, LSP1, LTBP2, MEGF8, METTL16, MPDU1,
MRPL44, MTA2, MXD3, NBEAL2, NINJ1, NIPAL2, NPFFR1, NPIPB3, NRGN, NT5DC3, NTSR1, OR7E156P, PDP1, PIM2, PLCB3, PODXL2, POR, PPDPF, PPT2, PRKG2, PRSS12, RAB3IL1, RIC8B, RNF126P1, SHARPIN,
SLC22A14, SLC22A5, SLC2A9, SLC67A1, SMPD2, SPATA2L, ST8SIA5, STK25, STUM, TCTN2, TESK1, TOR4A, TRAF2, TRPV1, UGDH, WFDC2, XAB2, ZBED8, ZFYVE16, ZNF250, ZNF428, ZNF551, ZNF747

Gene list: dimenhydrinate-2400
